# ZINC ACETATE 11192 human GSE2964 sample 3589

Organism: Homo sapiens
Source: Enrichr library Drug Perturbations from GEO
Set type: genes differentially expressed after treatment with a drug or compound
Resource: http://www.ncbi.nlm.nih.gov/geo/

Up-regulated or higher (411):
ZNHIT3, CD81, BANF1, LAMTOR5, ST14, FRG1, COX7B, NDUFC2, THAP12, POLD2, FTH1P5, IMPA1, NEDD8, PSMB4, CDC37, CCT7, NDUFS5, CD52, MAPK6, SLIRP, STRA13, IGLL3P, HINT1, ANAPC11, NOP10,
RTRAF, TRBC2, SERF2, JTB, HMGB1, RPL6, HACD3, MRPL36, NAE1, TALDO1, C12orf57, PPP1CA, SEC11A, MICOS13, NCOA4, UBE2S, ATP5F1E, CCT8, ATP6V1G1, PRDX4, TMEM14B, RPL13AP6, TLE5, CENPM, DLEU2,
DPM1, PSMA6, VDAC1, UBE2N, LSM5, GMFG, SF3B6, LAMTOR4, ZNG1F, PPIB, TMEM14A, NDUFA7, VRK1, QPCT, NBPF11, MORF4L1, ZNF511, FAM162A, COX6C, MYBL2, PHF5A, RAP1B, FIS1, CNBP, RBM38,
MRPS23, PBK, RPL27, KRCC1, RPS14P3, COXFA4, MTIF2, RANBP1, MRPS34, GPR160, ATP5MG, CKS2, EMC4, CETN3, GLRX, NDUFB5, HSBP1, TBCA, CXCR4, PFDN5, LSM3, ZWINT, SUPT4H1, PRIM1, ATP5ME,
SNRNP25, TMEM258, GSTP1, TMSB4X, POLR2G, CHCHD1, HSPE1, BZW1, TMX1, DAP3, SNRPD1, PPIF, NDUFA13, RPS9, FABP5, RPL8, ZNF22, ANKRD49, NDUFB1, NDC1, SNRPB, DMAC1, SNHG19, PKM, PRR13,
ZNF593, DDX39A, KGD4, ITGB3BP, PTPRCAP, NDUFA1, VBP1, KPNA2, CCT2, NME1, TRMT112, SNRPF, MRPL14, CD79B, KLRK1, TMBIM4, COX7A2L, PRDX3, RPS27L, DUT, CDKN3, IRAG2, CIAO2A, RPS21, GLRX5,
NOL11, CKS1B, RPL34, HSP90AB1, ALYREF, UBL5, AMZ2, BNIP3, HAT1, PSMB1, NDUFB6, CHURC1, MCM7, MYCBP2, FBL, BOLA2, EVI2A, MRPL54, MIR1244-3, ATP5MJ, BTBD1, RGS13, IFI16, EIF4H, USP1,
MRPL3, DERA, MAD2L1, SHOC2, IFT25, RGS2, COX14, ALDOA, HMGB2, PSMC6, LDHB, COX16, EIF3D, MS4A1, LSM7, HAX1, MRPS24, POLR2E, SLC7A5, PHGDH, CD79A, UCHL1, DHX36, NUP85, GCHFR,
NLRP7, PHB2, SNHG1, SNRPD3, CHCHD10, HLA-DRA, H4C3, SF3B5, UQCRB, NAA38, BACH2, PSMC3, HMGN3, MRPS28, DDX5, PARK7, EEF2, DNAJC19, MRPL13, TATDN1, DDX1, ATP5MK, STAP1, PHB1, SRSF3,
MRPS33, NDUFA5, PSMB3, CIRBP, ACTR10, HLA-DPA1, CDC26, UBP1, ATP5MC1, OAZ1, GNL3, TPRKB, PRDX5, ZNF146, PSMA4, HNRNPDL, NUP107, CAPZA2, DNAJB11, CHCHD7, DBI, CBX3, ATOX1, ATP5F1C, SRSF2,
MRPL47, RABGAP1L, TIMM8B, SELENOT, STAG2, ATP5MF, CLIC1, MCTS1, SNHG8, PGK1, SLC30A1, COMMD6, RUBCNL, SLC25A46, ARMC1, EIF4A1, MTHFD1, BUB1B, PAIP2, MYL6, ETFA, ATRAID, PPIL3, RABAC1, ANXA7,
AK3, STK24, HMMR, IGLV2-11, TSLIG1, ATP6V1F, COX8A, COX5B, SRM, CCT3, HNRNPR, RPL29, RPL36A, RPL26, CCT6A, TOMM5, SNHG6, NPM1, SIVA1, PAICS, MMADHC, POP5, SRP14, DNTTIP2, CCNC,
ZFAS1, NDUFAF2, TMEM126B, C1QBP, NDUFAB1, POLR2K, HAUS1, OST4, RPL35, CDK4, CHCHD2, DRAM2, RPL36AL, NHP2, MCM5, TNPO1, COX7C, RSL24D1, TOMM7, DTX1, TMEM126A, NDUFB3, TOMM6, B2M, METTL5,
MRPL42, MCUR1, ARPC3, VAMP8, SNRPG, RPL39L, TMEM230, UFD1, EIF3E, SMIM26, MRPL18, MZT2A, HIGD1A, CORO1A, RPL14, HNRNPC, RPS19BP1, GEMIN6, PSMB7, UCHL3, RRM1, GMFB, LOC100129447, TIMM17A, CCM2,
GDI2, IFI30, SEM1, TXNRD1, UBE2J1, UQCRH, MRPL15, ADH5, PSMC1, PSMB5, PET100, EIF3I, CDK1, OSTC, SELENOK, HERPUD1, RBX1, EMG1, TBCB, RPL22L1, MRPL11, SS18L2, PSMA3, CD27, BOLA3,
RPL26L1, UBE2M, TAGLN2, DEK, ATF4, MDH1, EIF6, LCK, GNB2, POLR2H, UBC, TYMS, RPA3, GPANK1, PRELID1, SNRPE, COPS2, GPX4, PFDN4, HLA-DRB5, MRPL32, UQCR10, GHITM, RALY, CMC2,
RCSD1, SMIM19, MYC, UQCRQ, ANP32A, COMMD8, NDUFB2, PRPF40A, DAD1, CIAO2B, HNRNPK

Down-regulated or lower (189):
RPLP1 PTMA TMA7 DNAJA1 ASNS PSMG1 TUBA1C RPL21 LYPLA1 FAM167A-AS1 AICDA ACTL6A NPM3 LDHA HNRNPA3 SORL1 PABPC3 RPL10 ARCN1 NARS1 NACA FDFT1 NDUFA12 CMC1 MTCH1
HNRNPA2B1 SEC31B YWHAB SLC25A5 RAN RAP1A RACK1 MANF LSM6 RPS18 ELL3 CFL1 ID3 RPS3 FAU MT-ND3 VDAC2 NOP58 PEBP1 RPS15 CYFIP2 RPL3 SRSF11 MSN UBE2R2
ACADM RPL30 NOL7 ERH DYNLL1 DDX21 RPL23A DCK CD53 CTR9 RPS4X PABPC1 RPS3A RPL9 PIK3AP1 NFKBIA BTF3 RPS11 RPL41 RPL10A GABARAPL2 WDR82 RPS27A BIK PDCD10
SET RPS14 YARS2 CS RPL18AP3 RPSA YBX1 HDAC1 CCDC167 DCAF6 EEF1G RPS28 RAB6A SELENOS RARS1 NCAPD2 RPL12 RPLP0P6 EEF1A1 RPLP0 BRI3BP CLIC4 BZW2 MRPS30 NAT10
CRELD2 LAP3 RPL22 ODC1 MT-CO2 PPA1 DBF4 RPL18 RPL19 TPT1 UBA52 RPL4 HSP90AA1 SPIN4 TUBA1B ATP1B3 HSPH1 GNPAT CCNI TMEM263 RPL17 DHFR CSK DRG1 RPL32
ETS1 SLC39A10 GTF2IP1 RAB10 SNRPD2 AP2M1 RPS17 CDIPT NPIPB5 EIF2A PGAM1 HSPA8 RPS5 MRPS6 PAX5 ABCF1 YWHAQ PM20D2 BLOC1S5 CHCHD3 GAPDH RPS27 RPL27A SUV39H2 MT-CO3
PARP1 SRP68 RPL13A METAP2 DNAJB1 RPL38 CYCS RPL39 RPL28 NDUFB9 MT-ATP6 WASF1 RPS6 PPP1CB YWHAZ RPS13 SUMO2 RPS8 RPS16 RPL11 XBP1 RPS26 CYAT1 NSUN2 HNRNPA1L2
STARD7 PSME2 IARS1 RMI2 RAD21 CUTA RPL7A EIF3CL RPS2 PPIA RPS15A TMSB10 ABHD3 POU2AF1

Study: GSE2964
